# FAM13A

Organism: Homo sapiens
Source: Harmonizome dataset LINCS L1000 CMAP CRISPR Knockout Consensus Signatures
Set type: gene perturbation
Association: gene-gene associations by differential expression of gene A following perturbation of gene B
Measurement: gene expression by L1000 assay

family with sequence similarity 13, member A.  (NCBI Entrez Gene Database, 10144)

Increased expression (250):
MAP7, CA2, CHAC1, S100P, CXCL12, SCGB2A1, SPRR3, FABP4, RGCC, CRISP3, ANXA1, CLTB, ESRP1, GALNT3, ASS1, ELANE, BMP2, ADM, CALB1, TCN1, KLF6, COG7, EIF5, MPO, SGK1,
KLK10, BMP7, FABP5, DSG3, NTRK2, CRYAB, ID4, TFF1, PELI1, HSPA1A, POLR2I, NPIPB3, S100A12, ECM1, KCNJ15, CDKN1A, PTHLH, ADD3, S100A8, STC2, BEX3, SCGB1D2, SLPI, RBM34, CPE,
GAB2, ATF3, ELL2, DDX21, FOLR1, SPRR1B, RAB11FIP1, ASCL1, TPD52L1, BTF3P11, SPRR1A, CEMIP, SERPINA5, SLC2A5, PHLDA1, IFRD2, NOLC1, BEX4, RHCG, RET, CANX, KLF4, ZNF165, BEX1, SERPINB1,
LRP2, RNF128, PPP1R15A, S100A9, MVP, BHLHE41, NEBL, ABLIM1, SLC38A2, ITM2C, MYO1B, PRTN3, GUCY2C, CLC, BBOX1, TFDP1, SPINT1, CDV3, CEACAM6, CEBPG, HSPA6, CHGB, TSPAN1, RFTN1, KCNJ16,
PKP2, ZDHHC11, COL10A1, FBXO11, RASA4, TFF2, SLC38A1, HSPA2, EPS8L2, ALDH5A1, SERPINB5, TRAM1, TCP1, CXCL8, CEACAM8, CITED2, SLC27A6, PITX1, F3, HSP90AA1, PSCA, ACKR3, MKNK2, SCGB2A2, CCN2,
PSAT1, MAL, KLF3, CLCA4, EIF6, CRCT1, CD55, PMAIP1, SAMD9, PAWR, HSPA5, PPIF, TRAF3IP2, EGR1, HBB, SLC31A2, P3H2, AZGP1, AZU1, HK2, SGCE, SERPINB4, CRABP2, MBOAT2, BFAR,
COXFA4L2, BPI, SPRR2B, CNBP, RAB32, ACAA1, MAGI2, MID1IP1, TPM4, NPR3, PPBP, MMP3, ITGA6, PDZK1IP1, ASNS, TFRC, CLIC5, RIPK2, MXI1, PABPC4, PADI2, TNNC1, SLC2A1, RETREG1, OPTN,
ACTA1, STX7, ZNF395, RIDA, DENND1B, ANXA3, DOK5, HBEGF, MRPL18, FUT3, PTGER4, F2RL1, TP53I3, ARL14, HOMER3, PDZK1, ABHD5, NPTX2, RRAGC, FABP7, NFATC3, SH3GL2, ALB, EPS8L1, BUD31,
DAXX, POU4F1, HACD3, AGPS, SIRPA, SLC12A1, KLK6, MUC5AC, PXDN, UBFD1, AQP3, HMGCS2, GADD45A, S100A10, IL1R2, EPHA2, BAALC, INHBA, CALML3, PTK6, PTBP3, ARMCX1, KCNK12, RFWD3, CTSD,
MIR22HG, MS4A3, TNIP1, WARS1, RBMS1, CALCRL, MYBL2, PSG5, PEG10, AK1, STON1, KRT13, MGLL, PSMC3, NT5E, TMEFF1, PCSK6, DNAJC6, SLC7A5, PPP1R16B, EN1, ERAP2, LASP1, HSD17B2, TP53BP2

Decreased expression (249):
TGM2, RNF167, BCHE, PMP22, DEGS1, JCHAIN, SERPINF1, RAPSN, CCL5, ELOVL5, ALDH1A2, SRC, PRKCB, KANK2, ALDH1A3, NBL1, SIDT2, CYP1B1, RAMP1, CCL19, MAOA, CTSH, CXCL13, COL6A2, RARRES1,
TMSB15A, TGFB1I1, HS2ST1, TMEM106B, EMP3, FASN, OLFM4, PDLIM3, MEIS2, LTBP2, AKR7A2, REG3A, APOD, GNA11, PDLIM4, GCLC, SH3BGRL, TNC, EFNB2, TMEM158, IGFBP1, DCXR, DMBT1, SLC37A4, ENO2,
IL2RB, PCP4, PRF1, KCND3, PLA2G2A, SMTN, HSD11B1, SEC23A, PRKAR1A, GZMA, SPON2, CXCL9, MAGEA3, CCDC47, GEM, G6PD, MS4A6A, NIPSNAP2, REG1B, CNN3, KLK3, PLAT, CHKB, ST6GAL1, ACSL3,
BST2, BMI1, CSRP3, KIF20A, RPS4Y1, RERE, ZCCHC24, COCH, ENC1, SLC5A6, C1orf115, PIR, AKR1B1, CCNF, PLTP, NR2F1, SETBP1, GUCY1B1, SPTSSA, PPA2, SNX10, HMG20B, TRIB2, SMARCA4, GANAB,
SFN, NPY, NUCKS1, KLK2, GSTA4, P4HTM, PIK3R1, PMEL, CDK19, DES, LAMC1, COL4A5, APOC1, APOC2, GSDME, ADAMDEC1, ACSL5, PCGF2, MFHAS1, SRGN, MGP, CCL18, SLIT2, WDR7, NFAT5,
CPM, FADS1, NFIB, ACACA, RRAGA, CD38, ERBB2, EPHB2, SYNM, MICU2, PRKACB, CTSK, NES, PLCB3, SEMA4C, SERPINB9, NKX3-1, NUSAP1, CD2, FOXF1, CCL20, CCL21, EMILIN1, CHRDL1, KCNMB1,
CROCCP2, ADARB1, FCER1G, ZNF266, SUV39H1, CD8A, EFR3A, SLC46A3, HMGB3, MLPH, RNF43, PLD3, CDK13, ABCB6, BNIP3, PBX1, CST3, FKBP1B, MRTFB, NMU, ANGEL2, NOTCH2, GZMB, SFTPB, ABCC4,
REG1A, BCAS3, FBLN1, FCER2, SLC25A4, C1R, TSKU, NID1, SREBF1, DCT, SRSF11, C1QB, PSMD10, FGR, SCARA3, SMYD3, IDO1, F2R, NXN, SLC25A11, TBL1X, HNMT, PRUNE1, HERPUD1, NFIC,
LGALS1, RACGAP1, C1S, FUCA1, NSL1, PAGE4, PLA2G7, NTS, TMEM165, LAMP2, CCL13, MS4A4A, OSBPL8, CSRP1, TRPM4, FCGR2B, SELENOF, CPS1, ACP5, MIOS, LCP2, SLA, PDE4A, CD209, PNKP,
INTS6, ANKRD10, STAT3, NCAPD3, CD84, SLC7A8, OGFOD3, COL6A1, ZMIZ2, RAB20, LEF1, DIO2, MMD, LMNB1, SDC3, SVIL, ARL5A, PPP3CB, HPF1, KDELR2, POLR1D, ACP3, NCKAP1L, CHST2

Link: https://ncbi.nlm.nih.gov/gene/10144
